# CPC006 VCAP 6H-quinine hemisulfate salt monohydrate-10.0

Organism: Homo sapiens
Source: Enrichr library LINCS L1000 Chem Pert
Set type: genes differentially expressed after treatment with a drug or compound
Resource: https://clue.io/

Up-regulated or higher (20):
- ADH5 (alcohol dehydrogenase 5 (class III), chi polypeptide)
- AJAP1 (adherens junctions associated protein 1)
- APOA1 (apolipoprotein A1)
- CA14 (carbonic anhydrase 14)
- CCL17 (C-C motif chemokine ligand 17)
- DICER1 (dicer 1, ribonuclease III)
- EDA (ectodysplasin A)
- HTR3A (5-hydroxytryptamine receptor 3A)
- IGFBP1 (insulin like growth factor binding protein 1)
- INVS (inversin)
- ITGB4 (integrin subunit beta 4)
- MAPKBP1 (mitogen-activated protein kinase binding protein 1)
- NOTCH1 (notch receptor 1)
- PTK2B (protein tyrosine kinase 2 beta)
- RAB27A (RAB27A, member RAS oncogene family)
- RNF34 (ring finger protein 34)
- SIGLEC8 (sialic acid binding Ig like lectin 8)
- SPICE1 (spindle and centriole associated protein 1)
- ZWINT (ZW10 interacting kinetochore protein)
- ZXDB (zinc finger X-linked duplicated B)

Down-regulated or lower (30):
BMP7, IDE, STK10, AKAP13, GM2A, CALM1, ZNHIT1, ZNF839, GUF1, C11orf71, ARHGAP25, POLR1HASP, ASMT, BLNK, HESX1, NCK2, ZNF93, ZPBP, GNAI3, BLOC1S1, H2BC8, ZNF84, FUT1, KIAA0319L, ABHD2,
CDK12, ZP2, ZRSR2, HERC6, LSM14A
